Gene list: LJP006 A375 24H-alvocidib-10
Species: Homo sapiens
Database: Enrichr library LINCS L1000 Chem Pert
Set type: genes differentially expressed after treatment with a drug or compound
Resource: https://clue.io/

Up-regulated or higher (149):
ASAH1, APLP2, LEF1, CTSC, GADD45B, SLPI, LAMP3, IL2RG, JAM2, IFI30, EPAS1, COLEC11, GRB14, F13A1, FAM171A1, MXRA5, RGS1, SUSD4, OXCT1, BLNK, FBLN5, IGFBP5, MATN2, HLA-DPB1, COL1A2,
C7, TRBC1, SCNN1A, HOMER2, NMU, AOX1, NUPR1, CCL19, ABCC5, CTSS, CCN2, SORD, RBP4, CTTN, CCL4, LDB2, COL6A1, DHCR24, LYN, DENND2D, NTS, NQO1, SERPINA5, ACAT1, GPNMB,
CXCL10, SERPINF1, SYNE2, FOSB, CD8A, EIF5A, IGHM, SRPX, GFOD1, CTSO, IRF8, PRKAR2B, PPFIBP1, UCHL1, ACKR3, SELENOP, FOLR1, PSPH, FOS, AMFR, AQP1, GPX3, CD3D, KNG1, SFRP1,
FGFR3, CFD, ANGPTL2, ME1, ATF3, TYROBP, CCN1, PDE2A, CXADR, CXCL9, DLD, NPR3, SLIT2, CILP, LRRC17, CCL8, HS3ST2, CLU, TTC3, NR4A1, RETREG1, VTCN1, SPINT2, CKB, CALD1,
SERPING1, SPARCL1, RBP1, XPNPEP1, GSTA1, UCP2, TSPAN7, TTC39A, COL6A3, EPHX1, TRAC, HLA-DQA1, COL5A2, GM2A, FMO2, CCL5, PALLD, CXCL13, AIF1, SFRP4, ASPN, PLVAP, RSAD2, PAX6, ITM2A,
CD2, SEPTIN6, FOXF1, ADA2, ADH1B, LTBP1, CTSZ, STC1, PTPRC, SYT1, LAMP5, PLS3, EGR1, TRH, PPP2R1B, G0S2, ADD3, ATP6V0B, ADIRF, FBN1, SLC35A3, HEXA, CXCR4, CXCL12

Down-regulated or lower (109):
PIP4K2B, SPRY2, DNTTIP2, PCNA, CENPA, PLK1, RGS2, RNMT, CSNK1D, NOL11, MAPK6, CLTA, SACS, CANT1, NGDN, RAB22A, KHDC4, PRP4K, ATP1B1, CDC42EP4, DYRK1A, CCNA2, HSPH1, SUV39H1, CCNB2,
ACBD3, DNAJA1, ATMIN, DUSP4, CDK7, HOXA5, TIMM9, RPL36AL, PATZ1, DNAJB1, DDIT4, PHF20, PPP1CC, BLCAP, RRS1, PUM1, ISG20L2, DDX3Y, TLR4, TCN1, BAG3, TUBB4B, UTP3, ADORA2B, USP1,
TUBB3, IRS2, SLC16A3, TES, POLE2, TRAPPC3, TIPARP, MAT2A, HOXA10, CHERP, CDC25B, YTHDF1, NUP62, FBL, NOP16, FOXJ3, DLGAP5, TLE1, IMP3, SRGN, METTL3, LDLR, PRPF4, SLC30A1, MELK,
TOMM70, HSPA8, RBM39, RAPGEF2, TMX4, ZNF146, SYNJ2, VEZF1, JARID2, CDC20, TXLNA, WDR82, SMAD3, NRIP1, GSPT2, TAF5, NET1, AURKA, SCAND1, GPATCH8, RASA1, KANK1, TNPO1, TM4SF1, CEBPB,
FABP7, KEAP1, PEG10, SLC38A2, DUSP6, JMJD6, FOSL1, IFI16, RNPS1
